# Clofibrate-130 mg/kg in Corn Oil-Rat-Kidney-0.25d

Organism: Rattus norvegicus
Source: Enrichr library DrugMatrix
Set type: genes differentially expressed in rat or human cells and tissues after a compound
Resource: https://ntp.niehs.nih.gov/drugmatrix/

Up-regulated or higher (318):
Eps8l2 Glyatl2 Chkb Cpt1a Bsg Ube2b Taldo1 Txn1 Tmem256 Anxa1 Mat2b Prdx2 Tuba1b Eln Igsf11 Numa1 Lmcd1 Pyroxd2 Mcrip2 Plpp3 Rarres2 Maf Smagp Farsb Stradb
Apcs Itm2c Ddc Capn15 Phb2 Acad8 Rpl6 Slc3a1 Grhpr Itpa Fxyd2 Wfdc2 Cnppd1 Irak2 Sptbn1 Mrpl15 Tnfsf12 Prcc Eci3 Psmd3 Cmbl Zfp746 Acaa1b Babam2 Mrfap1
Lage3 S100a1 Grpel1 Mccc1 Pabir1 Kifc1 Chst10 Echdc1 Pmp22 Stt3b Rps20 Dao Pecr Psma4 Slc25a33 Ugdh Kiaa1191 RGD1561181 Ppa1 Odc1 Dhrs11 Fam98a Dpp7 Ttc13 Mlycd
Mrps24 Tmem82 Slc31a2 Ibsp Nlgn2 Ubqln4 Cept1 Acsm2 Acsl3 Ehhadh Ppp1r1a Inhbe Med25 Crym S100a16 Smpd1 Rheb Slc29a3 Fmo1 Fcgrt Dnpep Timm21 Nr1h4 Prss8 Ndufs7
Ppfia4 Wbp2 Bri3 Mrps7 Abca2 Hprt1 Ankrd37 Hacl1 Etnk1 Laptm4b Med1 Bdh2 Rpl39 Atp6v0b Ahcy Zfand6 Faap24 Selenop Cox7b Atp5mc2 C1qbp Immt Gc Lrpap1 Mrpl28
Mrps33 Map4k3 Nlrp6 Guk1 Dmac1 Pgk1 Jagn1 Wls Fos Kcna2 Thap3 Gldc Ctsf Pxmp4 Calb1 Cmpk1 Anapc15 Nedd4 Sc5d Txnip Hbs1l Cib1 Rab11a Cisd3 Tbpl1
Tsc22d4 Klf9 Eif4g2 Nptxr Mpst Dusp2 Tcp1 Npc2 Dpm2 Elovl1 Hrg Cdc42 Aif1 Timm13 Rps10 Bles03 Tff3 Sert1 RGD1564906 Rims2 Pkig Trappc1 Psph Tmem50a Mag
Dio1 Dram2 Kgd4 Ppp4r3a Smim14 Manba Lamtor2 Fcf1 Id3 Plpbp Rhoc Chmp6 Pnp Ciapin1 Polr1h Ivns1abp Hoga1 Sf3b2 Macroh2a1 Acyp1 Bzw1 C1h11orf58 Cops9 Popdc2 Pttg1ip
Usp5 Churc1 Mmp2 Gadd45a H1f0 Acox1 Pfdn1 Emcn Inmt Papss1 Gstt3 Pex11a Dlat G0s2 Cd63 Cotl1 Lamp1 Slc22a12 Paxx Lama1 Larp7 Bpnt1 Csde1 Scnm1 Arl8a
Adora3 Zfp36 Psme1 Hdac6 Slc25a30 Tyrobp Ckap5 Ldha LOC302085 Galnt11 Adtrp Ssna1 Dhrs1 Nefm Snx3 Tprg1l Cox14 Pklr Mgat3 Banf1 Acsl4 Btg2 St3gal6 Glod5 Rbp1
Sars1 Cyb5b Slc3a2 Jade1 Krt7 Prps1 Marchf6 Decr1 Ndufb8 Zfp36l2 Dpys Anpep Ywhah Acaa2 Mepce Jun Atp1b1 Ufsp2 Yipf1 Scn4a Cpq Tspan3 Agxt2 Msl2 Tmem50b
Rai14 Tacr1 Aldh16a1 Khk Anp32e Fundc1 Lamtor1 Slc6a18 Folr1 Pole4 Slc16a1 Cyb5a Ndufb11 Flna Ndufa5 Ndel1 Eif2b4 Nipsnap1 Slc25a25 Tns1 Cops4 Hadhb Atp6ap2 Tnc Hmga2
Pgam1 Haao Fn3k Espn Klc4 Ephx2 Mrps25 Nme3 Dapk1 Crtap Pnpla2 Acadvl Bckdhb Tmed7 Vnn1 Idh3g Tent4b Prodh2

Down-regulated or lower (282):
Acadl, Hnrnpm, Psmd12, Fbxw5, Bex3, Ccz1, Ndufb5, Col6a3, Btf3, Nrep, Rida, Fmo3, Cwc27, Tmbim6, Psat1, Hnmt, Cyp2e1, Lamp2, Egf, Hnrnpf, LOC690109, Arl2bp, Sypl1, Uqcrc2, Aadat,
C10h5orf15, Eif3g, Irak1, Prdx1, Plac8, Pgrmc1, Son, Ran, Tagln, Abcb10, Ptpn11, Rps6, Ugp2, Csrp1, Spp1, Tsc22d1, Ybx1, Fyttd1, Selenoh, Arf4, Rab5if, Cxcl12, Pdcd2, Xpo1, Trappc2,
Lamtor3, Mtpn, Eif5b-ps1, Hsbp1, Eef1b2, Rpsa, Adam15, Tpt1, Umod, Ewsr1, Fahd2a, Tmem150a, Rfk, Cs, Nptn, Ccni, Mif, Rps5, Sparc, Rpl12, Tmed2, Hao2, Tomm20, Washc3, Cops2,
Timm10, Ghdc, Rbbp7, Slco1a8, Tgm2, Pdk2, Dab2ip, Hmgn1, Srsf5, Igfbp5, Aldh6a1, Hspe1, Chd1l, Abi1, Hspa5, Uqcrh, Acta2, Dyrk2, Mier1, Tram1, Slc25a4, Rnf130, Atp5po, Fth1, Acy1,
Dock8, Paics, Vdac3, Pdia3, Nit1, Gsta3, Hadh, Apoe, Scrn2, Perp, Dpp4, Hibadh, Chchd3, Vps29, Srrm2, Cryz, Dstn, Plekhb2, LOC685548, Cr1l, Rtl8a, Ldhb, Chchd4, Atp5f1d, Serpini2,
Mxd4, Cltc, Slc38a2, Txndc12, Sdcbp, Spop, Pacsin2, Rab29, Rnasek, Nudt4, Cycs, Dynll1, Cnn3, Pgap6, Rab6a, Psme2, Coa5, Tgoln2, Anapc5, Atp5f1a, Ndufa3, Itgb1, Snrpb, Ppp2cb, Gstp1,
Hnrnpk, Tmem183a, Mgst1, Ndufb7, Spp2, Nme2, Comt, Canx, Cp, Ren, Stmn1, C1galt1c1, Nit2, Arl8b, Rpl29, Hmgb1, Zfp36l1, Manf, Ppp2ca, Ggh, Cryab, Adi1, Rps11, Sccpdh, Eif4e,
Rps17, Mpc1, Esd, Pck1, Arl6ip5, Calm3, Vamp4, Rbm8a, Id2, Fam120a, Amfr, Atp5f1c, Lyz2, Psma2, Rhcg, Fhl1, Atp5mf, Ndufv2, Actr10, Kank1, Chpt1, Ndfip1, Snrpel1, Sult1c2a, Tceal8,
Nomo1, Slc25a10, Macrod1, Clta, Asic3, Gclc, Vim, Pacc1, Rps15, Lyplal1, Etfb, Bkgd, Pgcka1, Fbp1, Pts, Psma5, Atp5mc1, Rpl35a, Pcyt1a, Rreb1, Upb1, Tln2, Pon2, Ninj1, Palm2akap2,
Slc7a12, Atp6v1h, Bnip3l, Defb1, Krcc1, Agtrap, Ncbp1, Tm9sf1, Irf2bpl, Cstb, Rnaset2, Cd48, Retsat, Glb1, Apoo, Ldhd, Lgals8, Tm9sf2, Wdr1, Cand1, P4hb, Psme4, Rbm39, Psmb4, Rps8,
Msrb1, Gpx3, Gabarap, Mgmt, Pcbp1, Ppp1ca, Acss2, Abhd8, Sft2d2, Rbis, Slc4a4, Trim35, Prph, Rpl32, Sarnp, Gatm, Ptcd3, Cbs, Gclm, Kdelr2, Mrpl27, Enpep, Park7, Serp1, Cd74,
Vrk3, Ybx3, Selenof, Slc37a4, Tollip, Zc3h15-ps3, Mgat4b
